RNF168
Homo sapiens, CM4AI KOLF21J CRISPRi Gene Perturbation Atlas, Harmonizome

Up-regulated genes (282):
ABCG4, ABHD1, ABI3, ACSS1, ACTL8, ADGB, ADGRE3, ADIRF, AHSP, AKR7L, ALDH18A1, AMN, ANO3, AP1M1, APPL1, ARHGAP40, ARHGAP9, ATCAY, AZU1, BBS9, BHLHA15, BHLHA9, BMAL2, BTBD16, C11orf91,
C19orf38, C1orf115, C1orf232, C1QTNF9B, C2orf78, C4orf50, C8G, CA3, CABP5, CACNA2D1, CALHM1, CAMK1G, CAMK2A, CAPSL, CASQ1, CCDC170, CCDC63, CCDC71, CCDC85B, CD34, CDV3, CEACAM19, CFAP73, CFAP91, CHI3L2,
CHRM2, CIMAP2, CLEC14A, CLEC19A, CLEC4D, CLIC5, CMTM2, COL6A3, CPAMD8, CPLX4, CPO, CRYGC, CSAG1, CSAG3, CSPG4, CTXN2, CXorf65, CYP26A1, CYP3A4, CYP3A7, DCTN5, DGLUCY, DHODH, DMRTC1, DNAJB5,
DNAJB9, DRC10, DUSP28, EBI3, ECI1, EEF1AKMT3, EFCAB9, ELL3, ENTPD8, ERN2, ETV7, EXOC3L1, FAM117B, FAM151A, FAM186A, FAM186B, FAM78A, FBXW11, FCN1, FGF6, FGF7, FGF8, FMO2, FOXP3, FRMPD2,
FSTL3, FXR1, GADD45A, GC, GCNT7, GFAP, GGACT, GIPC3, GLYAT, GMEB2, GOLGA6L7, GPR142, GPR22, GPR52, GPR61, GREM1, GRIN3A, GTF3C3, GUCY1B1, H2BC3, HCK, HCRTR1, HIC1, HID1, HIPK4,
HLF, HTD2, HTR1E, IARS2, IBSP, ICAM5, IKZF3, IL36R, IQCE, IQSEC3, IRF2, IRF4, ITGA11, IZUMO4, KANK2, KAZALD1, KCNIP3, KCNK3, KCNN4, KIAA0825, KIF19, KLHL21, KRTAP26-1, LCNL1, LECT2,
LEFTY1, LMNTD2, LOC122526780, LONRF2, LOX, LRRC43, LRRC71, LRRC73, LVRN, MACROH2A2, MAG, MAP4K5, MAPK11, MBOAT4, MCCC1, MIA2, MLANA, MPP4, MSR1, MSX1, MYL7, MYOZ2, NBPF10, NCKAP1L, NFKB1,
NHERF4, NKX3-1, NME8, NOD2, NOTO, NPIPB11, NRP1, NUTM2F, NXF2B, OAS3, OCM, OLFM4, OR14J1, OR2A1, OVOL3, PCDHB10, PCDHB9, PCDHGA5, PCDHGB4, PCMTD2, PDCD6, PDF, PEDS1, PHOX2A, PIK3R6,
PLA2G2C, PLEKHG7, PNLDC1, PNPLA8, POLR1B, POLR3G, POU3F2, PPEF2, PRCD, PRDM7, PRKDC, PTGER3, PTGES, PXDC1, PXT1, RASGRF1, RBM20, RBM44, REELD1, REN, RNASE1, RNPEP, RPAP2, RSPH10B2, SCARF1,
SEPTIN10, SGCB, SGCG, SHISA8, SIGLECL1, SLC15A5, SLC22A16, SLC25A20, SLC6A7, SLC7A9, SLN, SMPD3, SPATA31E1, SPHK1, SPMIP4, SSUH2, STBD1, STOX2, SULT1A2, SULT1C4, SYCP2, TAL2, TAMALIN, TBX15, TEX13C,
TEX26, TFAP2C, THTPA, TLCD4, TLDC2, TMED3, TMEM184A, TMEM190, TMEM191C, TOPAZ1, TRIM10, TRIM15, TSKS, TSPAN16, TSPOAP1, TSSK4, TTLL8, TUBB1, UTP20, VIT, VMAC, VSTM2L, VXN, WAS, WNT5A,
YPEL4, ZBED6, ZDHHC14, ZIC4, ZMYND10, ZMYND15, ZNF366
